Organism: Homo sapiens
Source: CM4AI KOLF21J CRISPRi Gene Perturbation Atlas, Harmonizome

Up-regulated genes (214):
ABCC12, ABCG8, ACKR1, ACY3, ADGRF1, ADH1B, AHCTF1, AKR1E2, ALAS2, ALK, ALOX5AP, AMBN, ANKRD62, ANXA10, AP3B1, APOH, ARSF, ASB14, ASB5, ASPA, ATG9B, ATOH8, BLK, C6orf132, CA10,
CARD9, CCDC152, CCDC40, CD300LF, CD9, CFAP184, CFAP65, CHRNA10, CLEC14A, CLEC6A, CLRN2, CPSF4L, CRHBP, CRMP1, CTSS, CXCL2, CYB5A, CYP21A2, CYP2C8, DAW1, DDN, DENND11, DHH, DNAH8, DYNAP,
EDDM3A, EDN2, EFCAB9, EFEMP1, EPN1, EPO, EPPIN, FAM199X, FAM240C, FBXW9, FHL1, FOXP3, FRMD5, FRMPD1, GALR3, GC, GGT5, GJA3, GNG5B, GOLGA8R, GPR50, GPR75, GRAP2, GUCY1A1, H3C13,
HAO2, HEPN1, HGD, INAFM2, IRF8, ITGAM, ITK, ITPRIPL2, JAK3, KCNK15, KLF1, LEF1, LHFPL6, LOC122319696, LRRC10B, LRRN4CL, LYNX1, MANF, MANSC1, MAP3K7CL, MAPK15, MARCOL, MEGF10-DT, MPP2, MS4A4E,
MST1R, MYH7B, MYL4, MYO16, MYOM3, NBEAL1, NCF4, NCR2, NDST4, NEURL3, NLRP10, NOD2, NR5A1, NYAP2, OPRL1, OR10H5, OR13A1, OR1C1, OR51Q1, OR52I2, OR52L1, OR52N1, OR52N4, OR56B2, OR9H1,
OSBPL3, OTC, PAGE2B, PAX6, PCDHA7, PCDHB1, PCDHB13, PGS1, PHKG1, PHOSPHO1, PHOX2A, PLA2G2C, POM121, PPP1R1B, PRAME, PRDM7, PRDM9, PSCA, PSG3, PSMA8, PSORS1C2, PSTPIP1, PTX3, RAI14, RAMP3,
RESP18, RGR, RHOJ, RNF222, RNPC3, ROPN1L, RSPO1, SASH3, SEC14L3, SFTPA2, SFTPB, SIRPG, SLC15A4, SLC20A2, SLC22A24, SLC26A1, SLC30A2, SLC6A17, SLX1A, SP2, SPAAR, SPATA3, SPDYE6, SPINK6, SPMAP2L,
SPOCK1, SQLE, SRGN, ST6GALNAC2, STAU2, STMN4, STMND1, TAS2R13, TBC1D28, TBX3, TBX5, TCAP, TEC, TEKT1, TGM7, THPO, TLE7, TLR8, TMEM126A, TMEM132E, TMEM235, TNFSF13, TPPP2, TREH, TRPC5OS,
TTC24, UGT1A8, UGT2B7, UPK3B, UTS2, VWA3B, WAS, WDR91, WFDC10B, WFDC13, WNT10B, XPO7, ZBTB24, ZNF565

Silenced gene: RAP2B
